Organism: Homo sapiens
Source: Enrichr library RNAseq Automatic GEO Signatures Human
Set type: genes differentially expressed between conditions of a GEO RNA-seq study

Up-regulated or higher (250):
GALNT4, S100P, TUBB4A, HMOX2, REEP1, STAC2, ERRFI1, PLEKHA7, ADRA2A, B4GALT1, VCL, PLXNA2, ARRDC2, PAQR7, LRRC8A, ABHD2, ZBTB7B, ARRDC1, ETNK2, ANGPTL4, FAT1, TNS2, IGFBP4, GALNT18, NEURL1B,
JAK1, SHC1, P3H2, ANKRD29, WWTR1, TBC1D2B, MYEOV, ENTPD6, EPB41L4A, PCSK6, ABTB3, ADGRL1, GTF2IRD1, TOR1AIP2, NFKBIA, RAB11FIP1, TBC1D8, TRIM14, PIM3, CEBPB, AMOTL2, PLPP1, A4GALT, TIPARP, CAV1,
EDARADD, PLEKHG2, CRY2, MLPH, NOL3, CLMN, MICAL2, NEBL, NBPF14, EMP2, JUNB, DYNC2I1, ABCC4, VIPR1, ATP1A1, CORO2A, KLF9, ENTPD2, THBD, CKB, HAVCR1, SCNN1G, IGFBP1, GALNT2, ULK2,
PPARGC1B, RHOBTB2, F2R, PYGB, TANC2, CDC42EP3, PDLIM1, NBEAL2, KCTD3, CALD1, TP53I3, PIAS3, SPECC1, GLIS3, HK1, ERGIC1, CDKN1A, WWC2, EMP1, BFAR, MAN1C1, TFEB, EGFR, MAP3K6, ADAMTS7,
MTSS2, PXN, NNMT, NFIC, TGM2, RGS2, RAB11FIP3, HIPK2, CEBPD, HELZ2, PREX1, FBXL16, HGD, TSPYL2, MMP24, HEG1, TGFBR1, HPCAL1, ITGB4, AGFG2, INHBB, NOTCH2, NEDD4L, KRT7, SRPK2,
MAPKAPK2, PLEKHG4B, FBRSL1, SERPINE1, AC005077.14, SLC45A4, AK4, PITPNM2, ASRGL1, FOSL2, TFCP2L1, TSC22D3, IPMK, PDK4, SGK1, CIDEC, HMGCS1, KRT18, ACSL1, BCL6, DNAJB1, MYH10, NBPF19, ARRB1, RHOU,
DDIT4, KLF6, APOD, NOTCH2NLA, STOM, CITED2, NBL1, IMPDH1, TRIB3, TMT1A, THBS1, NAV2, MT2A, HOMER2, PKP2, BICDL1, MBOAT2, SYBU, SCNN1A, ID1, CHKA, ZFP36, THRA, ANXA2, OTULINL,
GRAMD4, PACSIN2, LAMA3, SHROOM3, GPR153, NRCAM, KCNJ11, JCAD, KRT8, TMEM63C, FSTL3, CAPN2, DCBLD2, HPGD, SLC7A7, ADGRG2, RTN4RL1, PHF8, SLC45A1, KITLG, FGFR1, SH3TC1, AHNAK, CREB3L2, FGD4,
AKAP13, KIAA0232, TRIM47, F2RL1, BCL9L, PRKX, AHNAK2, EZR, ZNF579, TNS4, RASSF4, TMEM43, BAIAP2, ST3GAL1, FKBP5, PRKCD, NIBAN2, SLC39A14, RHOBTB3, C1orf116, SOCS3, DUSP1, CALM1, FOXO3, PER1,
SLC44A2, RREB1, IL6R, EPB41L4B, BIRC3, PROSER2, NDRG1, NFIB, ESYT2, PHLDB1, VEPH1, FAXDC2, GREB1L, SCNN1B, SLC22A5, SNX8, DOCK4, CHST7, FAM43A, AGPAT2, MCL1, PLEC, SLC26A2, PTK2B, CPM

Down-regulated or lower (250):
AADACP1, ABCC1, ABCC2, ABCG2, ADCY1, ADGRG1, AHR, ALX1, AMIGO2, AOPEP, AP2B1, AREG, ARHGAP18, ARHGAP29, ASPH, ATP2B1, ATP8B1, B4GALT4, BAIAP2L1, BAMBI, BASP1, BCAS1, BHLHE40, BMP4, BRD2,
C2orf72, CA12, CACNA1G, CCDC198, CCNJL, CD24, CEACAM6, CHST11, CNTNAP3, CNTNAP3B, CREB3L1, CSGALNACT1, CXCL5, CYB5B, CYP24A1, CYP2S1, DAPK1, DCDC2, DENND11, DENND5B, DKK1, DOCK10, DOK4, DOK7, DST,
DUSP4, ECT2, EDN1, EGLN1, ELF3, EML4, ENC1, EPHA2, EREG, ETV1, ETV4, FAM107B, FLRT3, FNDC3B, FOXA1, FOXA2, FRMD4A, FRMD4B, FST, FTL, GCLC, GCLM, GCNT3, GDF15, GEM,
GLI1, GOLPH3L, GPCPD1, GPR37, GPRIN3, GULP1, HEATR5A, HKDC1, HLA-DMB, HMOX1, HR, HSPA1A, HSPA1B, IER2, IER3, IER5L, IGF1R, IGFBP3, IRF2BP2, IVNS1ABP, JUND, JUP, KCNE4, KCTD15, KIAA1217,
KIFC3, KIRREL1, KRT19, KRT80, KYNU, LAMB1, LGR4, LIF, LITAF, LMCD1, LRATD2, LRP12, LRP5, LRP8, LRRC8D, LRRK2, LYN, MACF1, MAFG, MAFK, MALL, MAP3K8, MAP7, MAPRE2, MARCKSL1,
MCU, MED13L, MEIS2, MFHAS1, MID1, MTCL1, MTMR11, MUC13, MUC16, MUC5AC, MYLIP, MYO10, MYO18A, MYO1B, NAV3, NBEA, NCEH1, NCOA7, NFE2L2, NFKBIZ, NPAS2, NR0B1, NR4A1, NR5A2, NRP1,
NT5E, OAS1, OCLN, ONECUT2, OSGIN1, OSGIN2, P2RY6, PARD3, PBX1, PCED1B, PDE1C, PDE3A, PDE4B, PDE5A, PDE8A, PDLIM5, PGM2L1, PKDCC, PLCH1, PLCXD3, PLD1, PLEKHH2, PLK2, PLS1, PMEPA1,
POF1B, PPFIBP2, PRKACB, PRSS23, PTGS2, PTHLH, RAI14, RAP1GAP, RASSF10, RBM24, RBPMS, RFK, RHOF, RIN2, RIPK2, RND1, RTN4RL2, SEMA3A, SEMA4G, SERPINB1, SH3PXD2A, SH3RF1, SIM2, SIPA1L3, SIRAL1,
SLC12A2, SLC40A1, SLC4A4, SLC7A11, SLC8A1, SLFN5, SMAD6, SNTB1, SOX2, SOX4, SOX9, SPTLC3, SQSTM1, SRC, SRXN1, ST8SIA4, SUCNR1, TCF4, TFPI2, TGFB2, TGFBR2, TGIF1, TLE3, TLR6, TM4SF1,
TM4SF18, TM4SF20, TMC5, TMEM65, TMEM92, TMEM97, TNFRSF12A, TNFRSF21, TNS3, TP53I11, TRIM16, TRIM16L, TRIM6, TRIML2, TUBA4A, TXNRD1, UBASH3B, UGDH, UNKL, VEGFA, WDR44, WNT7B, XBP1, ZNF558, ZSWIM6

Gene list: Effects Belinostat Dexamethasone A549 GSE96649 2
Study: GSE96649
